# eomes_23431145_e14dot5_neocortex_lof_mouse_gpl6246_gse43387

Organism: Mus musculus (genes given as human orthologs)
Source: Harmonizome dataset GEO Signatures of Differentially Expressed Genes for Transcription Factor Perturbations
Set type: transcription factor perturbation
Association: gene-transcription factor associations by differential expression of gene following perturbation of transcription factor
Measurement: gene expression by microarray

Increased expression (138):
CHODL SEMA3E OLIG3 KCND3 RGMB CHRNA3 CBLN2 NRP2 ASIC1 CACNA2D1 LMCD1 ANGPT1 ADCYAP1 ZNF521 AFF2 CNTNAP5 SLC1A2 TACR3 NOL4 DCC NHLH1 CSMD1 NXPH4 ABHD2 KIR3DL1
DNAJC15 FSTL5 PRUNE2 ZEB1 NCAM2 VAT1 KDM7A SPHKAP NEFL PLK3 ORAI2 TLL1 BICD1 PLPPR1 PDE1C EML5 ESRRG PLEKHG1 HTR3A HSPA4L ACKR1 ADAMTSL3 ST18 HDAC9 AHCYL2
CRIM1 ANKRD34C TLE1 SCMH1 PDZRN3 GALNTL6 NHLH2 GADD45A PAK3 TMEM41A STAG3 KLF12 GRIA4 MMD2 EFR3B IGSF21 KCNF1 ZFPM2 UBA1 LTN1 INSM1 LIMA1 PCDH11X TCHHL1 NEFM
ACVR1C SFI1 LMO2 TRAFD1 CAVIN4 CXXC5 UBE2E2 LAP3 OR6C2 KCND2 ELAPOR2 INKA2 CSRP1 NRP1 AKNAD1 NEK6 GOLIM4 MYO6 MIR339 OXSR1 SLAIN1 GRIN2D DYNC1LI1 CHRNB4 TBC1D4
ADCY9 KCTD16 CPNE4 FLVCR1 MAML3 STXBP5L SH3RF3 LONRF1 ELMOD2 GNG8 TOP1MT MAST1 TPRN FLRT3 PDE3B PCYT1A KLC1 CLOCK NTRK3 EDN2 GSTM2 ESYT2 TASL NEK11 ATP2B3
ACACA MAGI3 EIF2AK3 COL16A1 SNX29 CADM3 ZNF426 DENND5B MAP7D2 PLCD1 LURAP1L CRABP1 AZI2

Decreased expression (205):
SORBS2, KIF26B, PREX1, PLXNA4, SSTR2, ROBO2, FAT3, SMARCD3, EMCN, SLC17A7, KCNC4, TTC28, BCL6, WNT7B, NUDT13, CDH8, LRP8, STXBP2, CEMIP, UNC5D, GAB1, TBR1, ATXN7L1, SLC30A10, FRRS1L,
LRATD1, SMAD1, CDK6, KCNH5, TENM4, ZBBX, BEND5, DUSP14, SATB2, LYPD6, SORL1, PLEKHF2, NTNG2, TMEM44, KIZ, CXCL12, NECAB3, DISP3, PC, CDC42EP3, CARTPT, LRRN3, AZIN2, TSPAN7, NDUFA7,
HPCA, KCNN2, HS3ST1, FGF8, WDR62, MIR708, CACNA1H, TFF1, SLC35B1, ADARB1, MIR137, NUP210L, GLIS1, EFNB2, SHISA5, ZDHHC18, ULK1, LPP, CBLB, SP6, TTC7A, NGB, DHRS11, THUMPD1, SERPINA12,
PNKD, ZNF770, APBB2, GALNT17, SIK2, LZTS1, KIT, CHST15, C1QTNF2, CPLX2, TMEM17, MAP2K6, FSD2, NDUFA11, CAMK4, ERG28, FCHSD1, AP3S1, DIPK2A, LANCL3, TMEM50B, PLBD1, PCDHB5, SST, KCNG1,
RRP7A, CYYR1, SH3BP2, GPR176, ETV1, MMP16, ACKR3, VRK2, FGF21, HUNK, OSBPL10, EPHA3, MYO18B, PHF21B, IFNGR2, MAGOH, ZNF846, CLK3, EPHA7, PPP2R1B, SBK2, MIR34A, NXF2, RAB33A, SH3BGRL2,
KLHL29, OR52D1, NIPAL4, CLCNKB, UBE2L3, PRKCD, GPR171, ECT2L, SPAG11A, PODXL2, SHB, POGZ, LASP1, FAM168A, PTPN3, PIGP, MRPL47, ICOS, TLE3, PDE1B, DTNA, HPDL, POMGNT1, SUGP2, PHLPP1,
RAB6A, MICU1, GRIK2, GMIP, CHRNA7, P4HA3, ZP3, DHRS7B, NELL2, TMTC2, RALGDS, DENND1B, ZIC5, MYO19, CSDC2, SYT11, GPD1, VCAM1, TCF4, SIRT1, PRF1, SLC1A1, ABHD17A, RFX3, CSMD3,
DNAH9, NT5DC3, MMP13, MIR381, ZNF667, TFDP2, THRB, MFGE8, CDH23, KIF21A, NRXN1, ATP6V0A2, GADD45G, TH, DUSP4, TGS1, THSD7A, CERS5, NPC1, ELP4, PON3, UNCX, NAP1L2, USP24, C2orf72,
STAC2, SPEF2, GOLGA4, CPEB1, OLFM2

Study: GSE43387
Link: http://www.ncbi.nlm.nih.gov/geo/query/acc.cgi?acc=GSE43387
